Organism: Homo sapiens
Source: Harmonizome dataset Tahoe Therapeutics Tahoe 100M Perturbation Atlas
Set type: drug perturbation
Association: gene-drug perturbation associations by differential expression of gene following drug perturbation
Measurement: gene expression by RNA-seq

Increased expression (100):
- AKAP12 (A-kinase anchoring protein 12)
- MCL1 (MCL1 apoptosis regulator, BCL2 family member)
- GRAMD1B (GRAM domain containing 1B)
- ERRFI1 (ERBB receptor feedback inhibitor 1)
- HNRNPA2B1 (heterogeneous nuclear ribonucleoprotein A2/B1)
- ITGB1 (integrin subunit beta 1)
- TPM3 (tropomyosin 3)
- KTN1 (kinectin 1)
- THSD4 (thrombospondin type 1 domain containing 4)
- YBX3 (Y-box binding protein 3)
- KRT18 (keratin 18)
- ZSWIM6 (zinc finger SWIM-type containing 6)
- TFPI2 (tissue factor pathway inhibitor 2)
- STAT1 (signal transducer and activator of transcription 1)
- HIVEP2 (HIVEP zinc finger 2)
- DDX5 (DEAD-box helicase 5)
- MDGA2 (MAM domain containing glycosylphosphatidylinositol anchor 2)
- EIF2AK2 (eukaryotic translation initiation factor 2 alpha kinase 2)
- FMNL2 (formin like 2)
- KPNA4 (karyopherin subunit alpha 4)
- TXNRD1 (thioredoxin reductase 1)
- SLC4A7 (solute carrier family 4 member 7)
- MYH9 (myosin heavy chain 9)
- POTEF (POTE ankyrin domain family member F)
- INTS6 (integrator complex subunit 6)
- EIF4G2 (eukaryotic translation initiation factor 4 gamma 2)
- HERC4 (HECT and RLD domain containing E3 ubiquitin protein ligase 4)
- NPM1 (nucleophosmin 1)
- ADAR (adenosine deaminase RNA specific)
- DOCK5 (dedicator of cytokinesis 5)
- ITGA2 (integrin subunit alpha 2)
- IFI6 (interferon alpha inducible protein 6)
- PDLIM5 (PDZ and LIM domain 5)
- STC1 (stanniocalcin 1)
- MACF1 (microtubule actin crosslinking factor 1)
- PITPNC1 (phosphatidylinositol transfer protein cytoplasmic 1)
- HOMER1 (homer scaffold protein 1)
- PRKDC (protein kinase, DNA-activated, catalytic subunit)
- NFE2L2 (NFE2 like bZIP transcription factor 2)
- RPL3 (ribosomal protein L3)
- TRIP12 (thyroid hormone receptor interactor 12)
- TIPARP (TCDD inducible poly(ADP-ribose) polymerase)
- PRKCE (protein kinase C epsilon)
- EXT1 (exostosin glycosyltransferase 1)
- SFPQ (splicing factor proline and glutamine rich)
- CSGALNACT1 (chondroitin sulfate N-acetylgalactosaminyltransferase 1)
- VCL (vinculin)
- DNAJC5 (DnaJ heat shock protein family (Hsp40) member C5)
- ELL2 (elongation factor for RNA polymerase II 2)
- AGAP1 (ArfGAP with GTPase domain, ankyrin repeat and PH domain 1)
- OSMR (oncostatin M receptor)
- WNK1 (WNK lysine deficient protein kinase 1)
- SMAD3 (SMAD family member 3)
- CTNNA1 (catenin alpha 1)
- PCBP2 (poly(rC) binding protein 2)
- ATP11A (ATPase phospholipid transporting 11A)
- RPS18 (ribosomal protein S18)
- ICAM1 (intercellular adhesion molecule 1)
- IGF1R (insulin like growth factor 1 receptor)
- IPO7 (importin 7)
- TRIO (trio Rho guanine nucleotide exchange factor)
- RAB7A (RAB7A, member RAS oncogene family)
- RUNX1 (RUNX family transcription factor 1)
- ANO6 (anoctamin 6)
- DST (dystonin)
- STK4 (serine/threonine kinase 4)
- PPM1L (protein phosphatase, Mg2+/Mn2+ dependent 1L)
- PPP1R15A (protein phosphatase 1 regulatory subunit 15A)
- MTHFD1L (methylenetetrahydrofolate dehydrogenase (NADP+ dependent) 1 like)
- NFAT5 (nuclear factor of activated T cells 5)
- WNT2B (Wnt family member 2B)
- BZW1 (basic leucine zipper and W2 domains 1)
- DNAJA1 (DnaJ heat shock protein family (Hsp40) member A1)
- WWOX (WW domain containing oxidoreductase)
- RRM2 (ribonucleotide reductase regulatory subunit M2)
- HNRNPU (heterogeneous nuclear ribonucleoprotein U)
- EEF1A1 (eukaryotic translation elongation factor 1 alpha 1)
- AEBP2 (AE binding protein 2)
- HELZ2 (helicase with zinc finger 2)
- ATP13A3 (ATPase 13A3)
- PTPRN2 (protein tyrosine phosphatase receptor type N2)
- PFDN2 (prefoldin subunit 2)
- LOXL2 (lysyl oxidase like 2)
- PARP14 (poly(ADP-ribose) polymerase family member 14)
- NEK10 (NIMA related kinase 10)
- PLEC (plectin)
- PPP6R3 (protein phosphatase 6 regulatory subunit 3)
- TM4SF1 (transmembrane 4 L six family member 1)
- SEMA3C (semaphorin 3C)
- UBC (ubiquitin C)
- SVIL (supervillin)
- DDX3X (DEAD-box helicase 3 X-linked)
- UBR4 (ubiquitin protein ligase E3 component n-recognin 4)
- DOCK1 (dedicator of cytokinesis 1)
- ACTG1 (actin gamma 1)
- ARIH1 (ariadne RBR E3 ubiquitin protein ligase 1)
- PYGL (glycogen phosphorylase L)
- YAP1 (Yes1 associated transcriptional regulator)
- VCP (valosin containing protein)
- APLP2 (amyloid beta precursor like protein 2)

Decreased expression (100):
- GAPDH (glyceraldehyde-3-phosphate dehydrogenase)
- RPS3 (ribosomal protein S3)
- TOP2A (DNA topoisomerase II alpha)
- RPL37A (ribosomal protein L37a)
- HSP90AA1 (heat shock protein 90 alpha family class A member 1)
- CENPF (centromere protein F)
- RPL35A (ribosomal protein L35a)
- PABPC1 (poly(A) binding protein cytoplasmic 1)
- ATP1B3 (ATPase Na+/K+ transporting subunit beta 3)
- RPL26 (ribosomal protein L26)
- RPL11 (ribosomal protein L11)
- ATRX (ATRX chromatin remodeler)
- WSB1 (WD repeat and SOCS box containing 1)
- RPL37 (ribosomal protein L37)
- RPS12 (ribosomal protein S12)
- RPS21 (ribosomal protein S21)
- RPS8 (ribosomal protein S8)
- ARL6IP1 (ARL6 interacting reticulophagy regulator 1)
- VIM (vimentin)
- RPS6 (ribosomal protein S6)
- TMSB10 (thymosin beta 10)
- RSF1 (remodeling and spacing factor 1)
- PTMA (prothymosin alpha)
- RPS29 (ribosomal protein S29)
- RPL12 (ribosomal protein L12)
- RPL23 (ribosomal protein L23)
- RPL34 (ribosomal protein L34)
- TANC2 (tetratricopeptide repeat, ankyrin repeat and coiled-coil containing 2)
- ZMYND8 (zinc finger MYND-type containing 8)
- FTL (ferritin light chain)
- RPS27 (ribosomal protein S27)
- RPL31 (ribosomal protein L31)
- NUCKS1 (nuclear casein kinase and cyclin dependent kinase substrate 1)
- BBX (BBX high mobility group box domain containing)
- RPL19 (ribosomal protein L19)
- RPS19 (ribosomal protein S19)
- DENND5B (DENN domain containing 5B)
- RPLP1 (ribosomal protein lateral stalk subunit P1)
- RPL9 (ribosomal protein L9)
- HSPA1A (heat shock protein family A (Hsp70) member 1A)
- SRSF11 (serine and arginine rich splicing factor 11)
- ADARB2 (adenosine deaminase RNA specific B2 (inactive))
- DCAF7 (DDB1 and CUL4 associated factor 7)
- KDM2A (lysine demethylase 2A)
- RPL36 (ribosomal protein L36)
- ATP5F1B (ATP synthase F1 subunit beta)
- ERC1 (ELKS/RAB6-interacting/CAST family member 1)
- TPX2 (TPX2 microtubule nucleation factor)
- ZBTB20 (zinc finger and BTB domain containing 20)
- ANKRD12 (ankyrin repeat domain 12)
- ASH1L (ASH1 like histone lysine methyltransferase)
- MKI67 (marker of proliferation Ki-67)
- CENPE (centromere protein E)
- TAS2R14 (taste 2 receptor member 14)
- RBM25 (RNA binding motif protein 25)
- PHF21A (PHD finger protein 21A)
- RPS10 (ribosomal protein S10)
- SMC4 (structural maintenance of chromosomes 4)
- RPL13A (ribosomal protein L13a)
- PFN1 (profilin 1)
- ZNF292 (zinc finger protein 292)
- FAM13A (family with sequence similarity 13 member A)
- KIF4A (kinesin family member 4A)
- DLGAP5 (DLG associated protein 5)
- IGF2 (insulin like growth factor 2)
- RPS27A (ribosomal protein S27a)
- PHIP (PHIP subunit of CUL4-Ring ligase complex)
- RPL32 (ribosomal protein L32)
- GOLGA4 (golgin A4)
- PPIG (peptidylprolyl isomerase G)
- THOC2 (THO complex subunit 2)
- RPL35 (ribosomal protein L35)
- MIS18BP1 (MIS18 binding protein 1)
- KMT2A (lysine methyltransferase 2A)
- ASPM (assembly factor for spindle microtubules)
- RPS14 (ribosomal protein S14)
- RACK1 (receptor for activated C kinase 1)
- RPL5 (ribosomal protein L5)
- RPS15 (ribosomal protein S15)
- WASF2 (WASP family member 2)
- PPP2R5E (protein phosphatase 2 regulatory subunit B'epsilon)
- RPS24 (ribosomal protein S24)
- BAZ2A (bromodomain adjacent to zinc finger domain 2A)
- CCDC88A (coiled-coil and HOOK domain protein 88A)
- NPEPPS (aminopeptidase puromycin sensitive)
- ZNF148 (zinc finger protein 148)
- ZNF638 (zinc finger protein 638)
- PNISR (PNN interacting serine and arginine rich protein)
- ZMYM2 (zinc finger MYM-type containing 2)
- CCT4 (chaperonin containing TCP1 subunit 4)
- LMNA (lamin A/C)
- TNRC6B (trinucleotide repeat containing adaptor 6B)
- NBEAL1 (neurobeachin like 1)
- SEPTIN7 (septin 7)
- RPLP2 (ribosomal protein lateral stalk subunit P2)
- GNAS (GNAS complex locus)
- ANKRD36B (ankyrin repeat domain 36B)
- CSDE1 (cold shock domain containing E1)
- RPS17 (ribosomal protein S17)
- SBF2 (SET binding factor 2)

Gene set: NG25_NCI-H23
NG25 perturbation in NCI-H23 cell line (Tahoe Therapeutics)
